CPC006 MCF7 6H-BRD-K17140735-11.1
Homo sapiens, Enrichr library LINCS L1000 Chem Pert

Set type: genes differentially expressed after treatment with a drug or compound
Resource: https://clue.io/

Up-regulated or higher (139):
SORBS3, CACNG4, CPD, ESR1, TLCD3A, CDH3, DPM2, ACTG1, CGGBP1, CCR9, COL10A1, EIF1AX, COL4A3, FAIM, FERRY3, AP2S1, HEMK1, EGFR, CD44, NUDT9, FBXL12, UBE2C, HSPA13, CD244, GNS,
AZIN1, SYK, ATXN10, DCAF10, CFTR, GCFC2, CBX3, CDC42EP4, HNF4G, RAC2, DYNC2LI1, PCGF2, COPZ2, HMX1, AURKA, DNAI2, ZNF768, C2CD5, SMC1A, ADH5, CACNG5, TANK, DGCR11, ATP2C1, ZWILCH,
DSG2, ABCA5, NOTCH1, MVB12B, BCL10, CDC40, REEP5, UBQLN2, ZXDC, BIRC5, BTN3A2, CLDN7, C6orf15, DBP, CD84, AGPAT1, SPRY4, ITPR1, HIGD2A, H2BC21, IQGAP1, EIF4E, GLP2R, COIL, DCTD,
JPT2, DUSP5, CIZ1, EDEM2, ASPA, PLCE1, IFNA2, TRIM13, HSD17B11, CARMIL1, AKR1A1, FAM149B1, ABLIM1, COQ8A, HLF, BOP1, CDC20, CCNH, ZNHIT2, CCL18, XPNPEP1, HIC2, BHLHE40, ARHGEF3, FZD3,
DICER1, ANGPT2, ATP2B1, NUP62, PRAF2, GPR22, ZNF783, LAP3, SH3BP5, ASRGL1, GPR137, HOMER2, PAX4, ARID5B, ZXDB, ZWINT, PTK2B, FOXC2, AQP1, CR2, CCL25, ADCYAP1, CDC42EP1, CLTA, FGF5,
UTP14A, SPAG7, KCNMA1, SMNDC1, AK2, AMACR, CFH, NALF1, ATP1A1, ALG8, HDGFL3, DHRS7, BATF, JUN

Down-regulated or lower (60):
- ETNK1 (ethanolamine kinase 1)
- PPAT (phosphoribosyl pyrophosphate amidotransferase)
- BCR (BCR activator of RhoGEF and GTPase)
- MCOLN1 (mucolipin TRP cation channel 1)
- AAGAB (alpha and gamma adaptin binding protein)
- PPP2R5D (protein phosphatase 2 regulatory subunit B'delta)
- CLUL1 (clusterin like 1)
- CDC27 (cell division cycle 27)
- ARHGAP26 (Rho GTPase activating protein 26)
- CD55 (CD55 molecule (Cromer blood group))
- CCL22 (C-C motif chemokine ligand 22)
- ZNF274 (zinc finger protein 274)
- CBFB (core-binding factor subunit beta)
- ERG (ETS transcription factor ERG)
- CACNA1I (calcium voltage-gated channel subunit alpha1 I)
- JMJD7 (jumonji domain containing 7)
- DUSP14 (dual specificity phosphatase 14)
- FASTKD1 (FASTK mitochondrial RNA regulator 1)
- CPNE3 (copine 3)
- DAP (death associated protein)
- COPB2 (coat protein complex I subunit beta 2)
- DTX2 (deltex E3 ubiquitin ligase 2)
- ACRV1 (acrosomal vesicle protein 1)
- FGF2 (fibroblast growth factor 2)
- IL6ST (interleukin 6 cytokine family signal transducer)
- ARHGAP25 (Rho GTPase activating protein 25)
- ASGR1 (asialoglycoprotein receptor 1)
- CHRNE (cholinergic receptor nicotinic epsilon subunit)
- DNAJC13 (DnaJ heat shock protein family (Hsp40) member C13)
- LINC00574 (long independently transcribed non-coding RNA 574)
- AFF1 (ALF transcription elongation factor 1)
- BEX4 (brain expressed X-linked 4)
- ALDH6A1 (aldehyde dehydrogenase 6 family member A1)
- EPB41L1 (erythrocyte membrane protein band 4.1 like 1)
- PHGDH (phosphoglycerate dehydrogenase)
- ATP5MJ (ATP synthase membrane subunit j)
- CD14 (CD14 molecule)
- ASB8 (ankyrin repeat and SOCS box containing 8)
- DEPP1 (DEPP autophagy regulator 1)
- ELOC (elongin C)
- EED (embryonic ectoderm development)
- CASP1 (caspase 1)
- B3GAT3 (beta-1,3-glucuronyltransferase 3)
- CMPK1 (cytidine/uridine monophosphate kinase 1)
- BABAM2 (BRISC and BRCA1 A complex member 2)
- TUBB6 (tubulin beta 6 class V)
- ATIC (5-aminoimidazole-4-carboxamide ribonucleotide formyltransferase/IMP cyclohydrolase)
- BRD3 (bromodomain containing 3)
- CDK16 (cyclin dependent kinase 16)
- NRAS (NRAS proto-oncogene, GTPase)
- IGSF3 (immunoglobulin superfamily member 3)
- NPFFR1 (neuropeptide FF receptor 1)
- ACAA1 (acetyl-CoA acyltransferase 1)
- FAM163A (family with sequence similarity 163 member A)
- CYLD (CYLD lysine 63 deubiquitinase)
- EXT2 (exostosin glycosyltransferase 2)
- DLX4 (distal-less homeobox 4)
- CFLAR (CASP8 and FADD like apoptosis regulator)
- SINHCAF (SIN3-HDAC complex associated factor)
- ANK2 (ankyrin 2)
